GENES_CORRELATED_WITH_FGFR1_DEPENDENCY
Homo sapiens, MSigDB 2026.2.Hs, computational perturbation signatures

Genes correlated with the sensitivity to CRISPR knockdown of gene FGFR1. The procedure to generate this gene set is as follows: we began by generating a CRISPR sensitivity vector using the negative relative cell viability readouts from the DepMap CRISPR screen (release 25Q3, Broad Institute) for gene FGFR1. We aligned this dependency data with DepMap global mRNA expression data (CCLE mRNA, release 25Q3), retaining only the 1,106 cell lines present in both datasets. The overlapping samples were randomly partitioned into a Training Set (66%) and a Test Set (34%). Using an information-theoretic association metric, we quantified the association between the CRISPR dependency target and the mRNA expression of every gene in the training set. This process ranked genes based on how closely their expression aligned with the specific gene FGFR1 CRISPR dependency. Subsequently, we performed a gene set optimization procedure. Using varying numbers of the top-ranked genes we constructed candidate gene signatures. We then computed the association of their ssGSEA-derived enrichment scores against the CRISPR target, and identified the gene set size that maximized the association score in the training data. This procedure defined the final genetic perturbation-based gene set for gene FGFR1. Finally, we validated the gene set against the target in the test set to ensure it exceeded a minimum association threshold (0.20).

Members (90):
ADAMTS6, SNTA1, SGTB, PTMS, CALHM5, COL1A2, NRSN2, COL6A3, DDR2, CHN1, TMEM200B, C1R, FERMT2, LAYN, DNAJB4, B4GALNT1, COL6A2, LOXL2, MSRB3, FBN1, BACE1, CREB3L1, GPR176, SYDE1, ZNF358,
C1S, PKIG, CNN1, TUBB2A, KLF17, RTL8C, NEXN, POSTN, PTGFR, STX2, RAB23, GALNT16, LRP1, DZIP1, DSEL, LOX, MAP4, TRPC1, ASAP3, ANTXR1, CKAP4, HABP4, DENND5A, CIBAR1, PYGO1,
ADAMTSL1, CTIF, ST6GALNAC6, COL3A1, GXYLT2, P3H3, COL6A1, TENM2, DKK3, TUBA1A, THY1, SYNC, COL5A2, FHL1, RUSC2, RECK, C1QL1, GFPT2, FGFR1, FZD2, FGF2, FSTL1, TRPC4, COL5A1, DCLK2,
ADAMTS7, DNAJB5, ARHGEF25, S1PR3, PDGFRB, ATP10D, MAP1B, ADAMTS2, TPST1, CNPY4, MRC2, EFEMP2, P3H1, CCDC80, COL1A1
